ST8SIA3
Homo sapiens, CM4AI KOLF21J CRISPRi Gene Perturbation Atlas, Harmonizome

Up-regulated genes (227):
NT5C1A, GALNT15, GPR6, CLEC20A, PRR29, SCGB1A1, HPR, GLYATL3, RBBP8NL, TPPP, CARMIL1, CRY1, ZNF607, TRIM9, EFHB, CLCA4, GPR75, CERS3, MBD3L3, RS1, FAM110D, GLIPR2, MS4A6E, TEX10, DND1,
A1CF, TOP6BL, ZNF383, JAML, HEATR9, ALDH1A1, AREL1, CCDC17, CCDC186, LAMP3, EVI2A, SH3TC2, H2BK1, TGM6, NUDT18, OPRL1, PRSS50, LCN12, RLBP1, OTOR, PRR35, RAD9B, MCCD1, FGD2, GOLGA6C,
MRPS18A, ADAMTS10, ADGRG1, GRM2, NEU4, RHPN2, APOL3, SLC5A7, DDB2, RBMXL2, MYL4, IRF4, MCRIP1, GPRASP3, RFX6, PCDHA2, OR5P3, NLRP6, SLC22A8, SLC2A10, NPW, FCMR, ATP6V0D2, SLC38A2, ZNF648,
WNT16, ERLIN1, MRPL53, ZC3H11B, TRHR, AOC3, SFXN3, SLC7A4, ZC3H12D, STEEP1, RIMBP2, CADM3, DYNAP, RNASE6, SYNDIG1, IL12A, ERFL, CLEC1A, CFH, HECW1, CLDN2, TMPRSS3, PLCD4, RNF10, ZNF593OS,
TDRD10, ATP5F1C, COL15A1, TSPAN19, STAB1, WEE2, TRPC1, ITGA8, TBX10, IRF8, BLNK, ETFRF1, CFAP299, CKM, NHLRC1, ACTL7A, ZNF80, C3, RGS9BP, GRIN3A, GRP, PCDH8, DYRK1A, SPINK4, APBB1IP,
IFNAR2, MATCAP2, FBXL8, SDR9C7, DDX4, CTRB1, ZNF436, PCDHGB5, PCED1B, FFAR4, COPZ2, OSBPL11, DHH, CXCL2, TRIM63, XPO5, TMEM132E, SERPINC1, TLX2, DCLK2, CFHR4, GOLGA8J, LIPH, GJB3, SAPCD1,
RNF24, GPBAR1, CD300LF, MUC5B, NGEF, KLK4, ASAH2, NKAIN3, TNIK, CIMIP4, SLC6A20, C8orf48, PHF19, OLIG1, PMF1, B4GALNT2, LAGE3, TUBA4B, SLC26A9, BTNL8, ARHGAP36, MPHOSPH10, APOL6, TPTE, CATIP,
MYOM2, SLC6A1, STON2, ROBO2, PLAAT2, CLDN9, TEX29, LRRC15, LEP, MMP10, TXNDC8, GPRASP2, NLRP5, PLAA, COLEC10, SRD5A2, CFAP276, WDR38, NPIPA7, CDH10, RHOJ, OTOP2, BGN, DNAI1, VTCN1,
NIPAL4, NACA2, MYEOV, ZNF571, AMDHD1, MPZL2, ACADSB, MYBPHL, ALCAM, SLC35C1, ICAM4, EDDM13, CARD8, GJC2, DEDD2, SIM2, MSANTD3, DMD, TMEM40, NR5A1, CLCF1, UTS2, CRYBA4, RHAG, CHMP5,
S100Z, PLA2G2C
